CRCGN015_HEPG2_48H:C03
Homo sapiens, Harmonizome dataset Carcinogenome Chemical Perturbation Carcinogenicity Signatures

tryptamine 11.11 um perturbation at 48 h in HEPG2 (Carcinogenome)

Set type: small molecule perturbation
Association: gene-small molecule perturbation associations by differential expression of gene following small molecule perturbation
Measurement: gene expression by L1000 assay

Increased expression (16):
- MNAT1 (MNAT1 component of CDK activating kinase)
- MINDY1 (MINDY lysine 48 deubiquitinase 1)
- CHAC1 (ChaC glutathione specific gamma-glutamylcyclotransferase 1)
- DHX29 (DExH-box helicase 29)
- ADRB2 (adrenoceptor beta 2)
- ANO10 (anoctamin 10)
- DYRK3 (dual specificity tyrosine phosphorylation regulated kinase 3)
- BAD (BCL2 associated agonist of cell death)
- COQ8A (coenzyme Q8A)
- TLR4 (toll like receptor 4)
- SHMT1 (serine hydroxymethyltransferase 1)
- SIX1 (SIX homeobox 1)
- SAMHD1 (SAM and HD domain containing deoxynucleoside triphosphate triphosphohydrolase 1)
- AKT1 (AKT serine/threonine kinase 1)
- SYNM (synemin)
- ADIPOR2 (adiponectin receptor 2)

Decreased expression (18):
UFM1, PSMD10, SLC35A1, ZNF274, FBXO21, PUF60, PROM1, ARID5A, TM9SF3, DUSP2, COL11A1, COG2, SLC26A3, SRD5A2, RAP2A, BNIP3L, TEX10, MMP13
